SLC35E1
Homo sapiens, CM4AI KOLF21J CRISPRi Gene Perturbation Atlas, Harmonizome

Up-regulated genes (218):
ACKR1, ADAMTSL5, AGT, AIRE, AKR7L, ALG12, ANKK1, ANKS4B, ANXA13, APOA2, APOBEC4, AQP6, ASCL1, ASPDH, ASZ1, ATL1, BLNK, BMP8A, BPIFC, BTBD19, BTF3L4, C1QTNF2, C21orf140, CASC3, CASP2,
CASS4, CATSPER3, CCDC27, CCL27, CDHR4, CES4A, CGB7, CHIT1, CHRD, CIITA, CIMAP1A, CLEC6A, CNTN1, COL3A1, CREB3L3, CRISP1, CRYBB2, CST11, CTSW, CYLC2, CYP26B1, CYP27C1, DHRS9, DLK2, DLX5,
DOHH, DRD5, EDDM3A, EGR3, EHF, ETV2, F7, FAM153A, FAM180A, FFAR4, FGD3, FGF16, FIMP1, FNDC1, GDF10, GH1, GH2, GJA3, GJD2, GLOD5, GNG5B, GPR22, GPR85, GRAP2, GSTT4,
HEPACAM, HHLA2, HRG, IFNE, IFNK, IL17B, IQCF1, ISLR, KAT5, KCNC2, KCNK16, KCNK9, KCTD3, KLLN, KMO, KPTN, LBX2, LDHAL6B, LIMK1, LIMS2, LPO, LTB4R2, MAL, MAP3K6, MAPK11,
MED16, MEIG1, MEIS1, MEOX1, MOV10L1, MPIG6B, MYF6, MYO16, MYOT, MYOZ2, NEUROG2, NIT2, NKX6-1, NOX3, NR1D2, NTRK2, OASL, OGA, OPRL1, OR52N4, OR56A4, OR56B1, OR5H2, ORAI1, ORAI2,
ORM1, OSCAR, PARD3, PAX7, PCDHGB4, PCP2, PGAM4, PHB1, PIP, PMP2, PNMA6F, PNPLA3, PRB4, PRDM16, PRND, PROP1, PROX2, PRR35, PRR7, PRRT1B, PRSS38, PSIP1, PSMG2, PTGER2, PTPRC,
PXYLP1, PYDC5, QNG1, RAB6C, RAF1, RGS7, RHEX, RLN3, RORA, SBSN, SEC14L3, SEC61A1, SGCA, SI, SIGLEC11, SIX3, SLAMF6, SLC10A6, SLC25A31, SLC30A4, SLC36A3, SLC40A1, SLC45A2, SLC6A18, SLFN11,
SLFN12L, SMIM43, SMURF2, SOWAHA, SRGN, SRR, STK32B, STOML3, SYNDIG1, TAL2, TAP1, TAS2R41, TAT, TBC1D26, TBC1D28, TDRD9, TEX38, TEX55, TFEC, TGM3, TLCD3B, TMEM217, TMEM233, TNFAIP3, TNFRSF13B,
TNIP1, TNN, TRADD, TRPV6, TSHZ1, TSLP, TSSK1B, U2AF2, UBQLN3, UFD1, ULBP1, VAPA, VAX1, VCX3A, WDR64, WDR86, ZC3H11D, ZSCAN4
